# MAPK13 knockdown 96h MCF7

Organism: Homo sapiens
Source: Enrichr library L1000 Kinase and GPCR Perturbations
Set type: genes differentially expressed after knockdown, knockout, mutation or overexpression of the named gene
Resource: https://clue.io/

Up-regulated or higher (300):
ZKSCAN5, GGTLC1, FOXD2, CFLAR, GBX1, HEMK1, GRM5, EDA, CSHL1, FGFR3, VPS9D1, UBXN1, FAM234B, ZNF451, SCARB1, ALPI, CIB2, RBX1, OCLM, SLC8A2, NSUN7, TNXB, NPY2R, FES, DGKG,
UNC13A, TRPC3, ZNF446, FAM153A, DAB1, FN3K, PAPPA2, DTNB, URB1, PRKCG, TAB1, CROCCP3, INE1, RPL7A, ZNF34, RPL17, AKIRIN1, PFKFB3, IFIT2, GSG1, NPR2, NOS1, MKLN1, PPP1R10, FCGR1A,
E4F1, SNTG2, DYM, TCL6, GABARAPL1, BCL9, RHBG, HMGXB4, TMEM115, AIPL1, ASIC3, SSX3, ZNF787, RGSL1, BTRC, DYNC2I1, DPY19L1, GNAT1, TRHR, RPS8, ME2, PIGC, C5AR2, MTF1, SYT13,
FBXW10B, TAS2R14, CABP2, VPS11, PEX3, RPL34, LPL, PLXND1, MMP27, BEAN1, H2AC18, LOC647070, HEXA, MC3R, HR44, SLC6A5, STOML1, TSC22D3, LHCGR, CEBPB, PGK1, CNTNAP3B, CYP3A7, AP5S1, MYO15A,
RPAP2, KCND1, OR2F1, PIGK, UCN, NPHP4, CERNA1, COL19A1, ZNF518A, IFNA2, PNLIPRP2, GNB1L, FLJ11292, SSUH2, GREB1, HTRA2, JADE2, PHF3, MAGIX, TP53I11, FMO5, KLHL29, OGFOD2, RPS13, DNASE1,
ODAD2, PPP3CB, ZFHX2, GRID2, FAM90A1, RPS10, RHPN1-AS1, EPHA5, LRCH1, SENP6, DMPK, USP27X, DISC1, CA4, SLC68A1, NAV3, STAMBPL1, RFX3, TMPRSS15, ACTB, ZFTRAF1, ANKMY1, MAL, CHRNA4, GUK1,
USP22, TMEM63A, SOAT2, TTPA, SEMA7A, SLC25A28, TAPT1, NFKBIB, MAPK8IP3, EP300, TAP2, GDF5, GNL2, GNB3, PRMT7, BTN2A3P, SSTR1, CNR1, AGGF1, SPACA1, NR6A1, PPY, TAS2R3, FGF18, COX5B,
NR0B2, RPLP0, CHRD, TRAPPC9, DCAF4, MUL1, MTRF1L, CCDC40, RUNX2, NUDT13, PCDHGA8, CLN8, KCNAB3, PRO2012, EFNB1, NPHS1, HEXA-AS1, TPT1, DIAPH2-AS1, PPIA, TBC1D2B, HESX1, SP4, RPL18, PPP4R2,
VPS33B, FAM76A, KLHL35, HILPDA, HNRNPA1, CCDC57, DHODH, ARHGEF12, ACHE, N4BP2L2-IT2, NME1, HSPA9, WRNIP1, ZIC4, SP3P, RPL32, KIAA1614, SLITRK3, ABCC2, PMS2P2, FSCN2, SLC24A1, MYO7A, WDR46, TLR2,
SOCS1, HTT, MASP2, GOLGA6A, CSH1, NOVA2, ERI3, MUS81, MOS, PCDHA5, P2RY6, ZP2, HKDC1, ADGRV1, RPS15, IRF3, MRM3, MAGEA8, EEF1A1, CDK20, MZF1, RPL10, FGF21, HOXD9, PQBP1,
LINC00115, SLC1A7, EZH1, RPA4, IFT88, TFAP2B, PPY2P, SSX7, GTPBP1, GFRA2, MRPL57, KIAA1654, SLC2A5, SPAG11A, ATP6V1D, AANAT, ZCCHC4, RBM19, RPL3, TAAR2, SLC15A1, SCN11A, RPS2P45, UBB, OSGIN2,
NRL, FLRT1, NPHP1, SCAND2P, ACADM, H4C7, JPH2, THPO, UBE2I, AQP7, H2AC15, GPKOW, GABRA6, RMND5B, LRP2BP, SAA3P, TMEM186, SNRNP35, CGGBP1, CACNB2, PRKAA2, OR7E19P, PGAM1, HPS1, LGALS8

Down-regulated or lower (300):
ABI2, ACOX1, ADAM11, ADAM20, ADAM3A, ALDOAP2, ALX3, AMACR, AMBN, ANKFY1, ANP32CP, AOC2, AP4S1, APAF1, ARF3, ARHGAP1, AVP, BCAN, BCL2L14, BMP4, BPY2, BRCA2, CACNA1E, CACNG5, CALML3,
CAMK2B, CAPRIN1, CAVIN1, CCDC85C, CCHCR1, CDC25C, CDC42EP2, CDH8, CDK2, CDK2AP1, CDK4, CENPE, CENPO, CHRM2, CLTC, CLUL1, CNGB1, CNTN6, COLEC11, COX6C, CPLANE1, CS, CYLC1, CYP2U1, DARS2,
DBH, DCAF7, DCUN1D4, DDX3X, DLD, DLGAP1, DNM1, DOC2B, DTX2, DVL3, DZIP1, EFCAB14, EHMT1, EIF3E, EIF3F, EIF4G2, ELK4, ELOA2, ELP1, EMC9, EMILIN2, ERCC8, ERN2, FAM120A, FAM182B,
FBXW11, FKBP9, FNDC8, FOXL2, GABRG3, GALR3, GBX2, GFI1B, GFM1, GLYR1, GNA13, GNAT3, GOLGA2P5, GPATCH1, GPD2, GRIP2, GRM8, GVINP1, H2AP, HERC4, HEXB, HMGCS2, HNF1A, HNF4A, HNRNPA2B1,
HOXB8, HPSE2, HSP90AA1, HSPB1, HTR1B, HYAL4, IGH, IGHG1, IL36R, INCENP, INHBC, INSRR, IRF5, JPT2, KCNE2, KCNQ4, KIDINS220, KIF1C, KIR2DL1, KIR2DL3, KIR2DS1, KIR2DS2, KIR3DL1, KIR3DS1, KIR3DX1,
KLF17P1, KLK12, KMT5A, KREMEN2, KRT3, KRT35, KRT83, KRTAP2-4, KSR1, LAMA4, LIM2, LIMK1, LLGL1, LOC100507284, LOC441601, LRRC75B, LSR, MAFK, MAP2K6, MBD2, MBTPS2, MCHR1, MCM5, MED20, MED27,
MFN1, MLL4, MOB1A, MRAS, MRE11, MTMR4, MTNAP1, MUC4, MYL3, NAA16, NAA60, NASP, NCBP1, NCR1, NEUROD4, NKG7, NPBWR2, NR2F6, NSD3, NT5DC2, NTSR2, NUP85, NYX, OGG1, OPN1SW,
OR10C1, OR1E1, OR1G1, OR2H2, OR5I1, OSBP, OSTF1, OTUB2, OTULINL, OXT, PACC1, PAPOLG, PARP2, PAX7, PCBD1, PCDHA2, PDPR, PDXDC1, PEAK1, PHAF1, PIMREG, PLA2G2F, PLCB2, POLG, POLR1F,
POP1, PPP2R3A, PRDM11, PRDM5, PRIM2, PRPS1L1, PRSS23, PSMA7, PSME3, PTGIR, PTGS2, PTPN1, PTPN21, PURG, QRICH1, RAB14, RAB5B, RARB, RARG, RASA1, RBBP4, RBBP9, RBP3, RGR, RIC8A,
RIPPLY3, RND2, RORC, RPL29, RPL30, RPN1, RPS7, RRM1, RS1, RUBCN, RYR1, SAP30BP, SBF1, SDHB, SETD3, SIK2, SIRPB1, SKP2, SLC22A6, SLC5A2, SLC9A3, SLCO1A2, SLITRK2, SMAD9, SMR3A,
SNRNP40, SNX19, SORBS3, SOX14, SP1, SPRYD7, SRSF2, ST14, STMN1, STRN, STX6, SURF2, TBL1Y, TBX1, TCF20, TEX10, TEX13B, TFAP4, TFF1, TGFBR1, TGFBRAP1, TMED10, TMEM151B, TMEM50A, TOR1A,
TP63, TRAIP, TRIM17, TRIP6, TRPC7, TRPM6, TTC27, UBA52, UBE2N, UBE2S, ULBP2, WDR62, WIZ, YAF2, YY1, ZC3H12A, ZFP64, ZFR, ZKSCAN3, ZNF197, ZNF273, ZNF286A, ZNF41, ZNF613, ZNRF4
